Organism: Homo sapiens
Source: Enrichr library LINCS L1000 Chem Pert
Set type: genes differentially expressed after treatment with a drug or compound
Resource: https://clue.io/

Up-regulated or higher (34):
- H2BC12L (H2B clustered histone 12 like)
- PLCB4 (phospholipase C beta 4)
- PCDH17 (protocadherin 17)
- DSP (desmoplakin)
- POLR2L (RNA polymerase II, I and III subunit L)
- MAGEA12 (MAGE family member A12)
- LTBP1 (latent transforming growth factor beta binding protein 1)
- KCNJ16 (potassium inwardly rectifying channel subfamily J member 16)
- GADD45B (growth arrest and DNA damage inducible beta)
- MAGEA6 (MAGE family member A6)
- KDM3A (lysine demethylase 3A)
- GFOD1 (Gfo/Idh/MocA-like oxidoreductase domain containing 1)
- MYLK (myosin light chain kinase)
- RAMP1 (receptor activity modifying protein 1)
- KRT23 (keratin 23)
- MAGEA3 (MAGE family member A3)
- H2BC12 (H2B clustered histone 12)
- H2AC6 (H2A clustered histone 6)
- PTPRD (protein tyrosine phosphatase receptor type D)
- H1-2 (H1.2 linker histone, cluster member)
- APLP2 (amyloid beta precursor like protein 2)
- PLOD2 (procollagen-lysine,2-oxoglutarate 5-dioxygenase 2)
- SERPINA3 (serpin family A member 3)
- LTBP3 (latent transforming growth factor beta binding protein 3)
- SULF1 (sulfatase 1)
- KLHDC2 (kelch domain containing 2)
- H2BC5 (H2B clustered histone 5)
- CYBA (cytochrome b-245 alpha chain)
- SERPINB1 (serpin family B member 1)
- ABCG1 (ATP binding cassette subfamily G member 1)
- DDIT4 (DNA damage inducible transcript 4)
- TFRC (transferrin receptor)
- SLC16A4 (solute carrier family 16 member 4)
- MTSS1 (MTSS I-BAR domain containing 1)

Down-regulated or lower (36):
- TXN (thioredoxin)
- ARID5B (AT-rich interaction domain 5B)
- TPM4 (tropomyosin 4)
- AREG (amphiregulin)
- FBLN1 (fibulin 1)
- AK4 (adenylate kinase 4)
- BIN1 (bridging integrator 1)
- CYP4B1 (cytochrome P450 family 4 subfamily B member 1)
- MME (membrane metalloendopeptidase)
- IFI44 (interferon induced protein 44)
- PEX11A (peroxisomal biogenesis factor 11 alpha)
- TMSB15A (thymosin beta 15A)
- ANPEP (alanyl aminopeptidase, membrane)
- MARCKS (myristoylated alanine rich protein kinase C substrate)
- S100A8 (S100 calcium binding protein A8)
- DACH1 (dachshund family transcription factor 1)
- CLDN4 (claudin 4)
- S100P (S100 calcium binding protein P)
- GBP1 (guanylate binding protein 1)
- LGR5 (leucine rich repeat containing G protein-coupled receptor 5)
- S100A9 (S100 calcium binding protein A9)
- CRABP2 (cellular retinoic acid binding protein 2)
- OLFM4 (olfactomedin 4)
- PARP2 (poly(ADP-ribose) polymerase 2)
- APOD (apolipoprotein D)
- TNFRSF21 (TNF receptor superfamily member 21)
- IL1RN (interleukin 1 receptor antagonist)
- DCN (decorin)
- TACSTD2 (tumor associated calcium signal transducer 2)
- BIRC3 (baculoviral IAP repeat containing 3)
- ADIRF (adipogenesis regulatory factor)
- ENPP2 (ectonucleotide pyrophosphatase/phosphodiesterase 2)
- GDF15 (growth differentiation factor 15)
- GPM6B (glycoprotein M6B)
- PSMB8 (proteasome 20S subunit beta 8)
- MLPH (melanophilin)

Gene list: LJP006 LNCAP 3H-BI-2536-1.11
